Gene set: Econazole_A-172
Species: Homo sapiens
Database: Harmonizome dataset Tahoe Therapeutics Tahoe 100M Perturbation Atlas
Description: Econazole perturbation in A-172 cell line (Tahoe Therapeutics)
Set type: drug perturbation
Association: gene-drug perturbation associations by differential expression of gene following drug perturbation
Measurement: gene expression by RNA-seq

Increased expression (100):
SPARC, ABCA1, IGFBP3, DCBLD2, COL3A1, FLNB, SEPTIN9, PODXL, PLOD2, HSP90AB1, APP, ATP13A3, ERRFI1, YWHAG, GLS2, SPTBN1, PPFIBP1, SP3, HIVEP3, LAMC1, MYH9, SET, ADAM19, LAMB1, PCBP2,
TPM3, HUWE1, UAP1, NCOR2, COL8A1, MSN, ITPRID2, AFDN, NOTCH2, NFE2L1, ZEB1, NAV1, MCL1, SIPA1L3, C1D, UBA6, SLC22A23, ZMIZ1, ELL2, PHLDA1, HDAC9, CD44, MINK1, PHC3, PLAT,
DLGAP4, CACNA2D3, UBAP2L, DNAJC5, RIPK1, HNRNPDL, NCKAP1, RUNX1, ADAM17, SYTL3, KLF7, COL5A1, PTPN14, TNIP1, STAT3, MTSS1, ASPH, BCL2L1, FLNA, ZNF292, E2F7, TM9SF2, ANKRD36, DHRSX, APLP2,
ANKRD36C, SNX13, MICU3, CDH2, PRKD3, TGFBR1, EIF2AK2, LIMCH1, HIVEP2, PDCD6IP, IGFN1, WWTR1, SETD5, SHB, ITGA6, ARGLU1, CAPN2, CTNNB1, FBXL5, NONO, SYNJ2, PRKCSH, BIRC3, MTCL1, ARRDC3

Decreased expression (100):
- HSPA5 (heat shock protein family A (Hsp70) member 5)
- GAPDH (glyceraldehyde-3-phosphate dehydrogenase)
- TMSB10 (thymosin beta 10)
- VIM (vimentin)
- AKAP12 (A-kinase anchoring protein 12)
- LOX (lysyl oxidase)
- CSTB (cystatin B)
- S100A10 (S100 calcium binding protein A10)
- MT2A (metallothionein 2A)
- LMNA (lamin A/C)
- HSP90B1 (heat shock protein 90 beta family member 1)
- ANXA2 (annexin A2)
- AHNAK (AHNAK nucleoprotein)
- SQSTM1 (sequestosome 1)
- FTH1 (ferritin heavy chain 1)
- S100A6 (S100 calcium binding protein A6)
- SERPINE1 (serpin family E member 1)
- LOC112694756 (uncharaterized LOC112694756)
- MARCKS (myristoylated alanine rich protein kinase C substrate)
- TPT1 (tumor protein, translationally-controlled 1)
- ACTG1 (actin gamma 1)
- P4HA2 (prolyl 4-hydroxylase subunit alpha 2)
- CAVIN1 (caveolae associated protein 1)
- SOD2 (superoxide dismutase 2)
- B2M (beta-2-microglobulin)
- HLA-B (major histocompatibility complex, class I, B)
- MAP1B (microtubule associated protein 1B)
- RSAD2 (radical S-adenosyl methionine domain containing 2)
- LOXL2 (lysyl oxidase like 2)
- IRF2BP2 (interferon regulatory factor 2 binding protein 2)
- TMSB4X (thymosin beta 4 X-linked)
- ZC3HAV1 (zinc finger CCCH-type containing, antiviral 1)
- IFIT3 (interferon induced protein with tetratricopeptide repeats 3)
- TPM4 (tropomyosin 4)
- RPL35A (ribosomal protein L35a)
- LGALS1 (galectin 1)
- IFIT2 (interferon induced protein with tetratricopeptide repeats 2)
- VDAC1 (voltage dependent anion channel 1)
- PTMA (prothymosin alpha)
- CCND1 (cyclin D1)
- DLG1 (discs large MAGUK scaffold protein 1)
- MT1X (metallothionein 1X)
- FBXL7 (F-box and leucine rich repeat protein 7)
- GOLGA4 (golgin A4)
- ABL2 (ABL proto-oncogene 2, non-receptor tyrosine kinase)
- IFITM3 (interferon induced transmembrane protein 3)
- FTL (ferritin light chain)
- GARS1 (glycyl-tRNA synthetase 1)
- RPL28 (ribosomal protein L28)
- IFI16 (interferon gamma inducible protein 16)
- NDRG1 (N-myc downstream regulated 1)
- SLC25A37 (solute carrier family 25 member 37)
- BHLHE40 (basic helix-loop-helix family member e40)
- ADM (adrenomedullin)
- IFIH1 (interferon induced with helicase C domain 1)
- SLC38A1 (solute carrier family 38 member 1)
- RAB1A (RAB1A, member RAS oncogene family)
- HDLBP (high density lipoprotein binding protein)
- RPL34 (ribosomal protein L34)
- RIGI (RNA sensor RIG-I)
- CANX (calnexin)
- ZMYND8 (zinc finger MYND-type containing 8)
- HSPB1 (heat shock protein family B (small) member 1)
- EIF1 (eukaryotic translation initiation factor 1)
- IARS1 (isoleucyl-tRNA synthetase 1)
- GNAS (GNAS complex locus)
- NUFIP2 (nuclear FMR1 interacting protein 2)
- HLA-C (major histocompatibility complex, class I, C)
- RPL19 (ribosomal protein L19)
- TTC3 (tetratricopeptide repeat domain 3)
- RRBP1 (ribosome binding protein 1)
- RPL12 (ribosomal protein L12)
- ARHGEF10 (Rho guanine nucleotide exchange factor 10)
- KCNMA1 (potassium calcium-activated channel subfamily M alpha 1)
- THBS2 (thrombospondin 2)
- NAV2 (neuron navigator 2)
- S100A4 (S100 calcium binding protein A4)
- GNB4 (G protein subunit beta 4)
- RPLP1 (ribosomal protein lateral stalk subunit P1)
- HLA-E (major histocompatibility complex, class I, E)
- MEIS2 (Meis homeobox 2)
- HNRNPH1 (heterogeneous nuclear ribonucleoprotein H1)
- TAGLN2 (transgelin 2)
- RND3 (Rho family GTPase 3)
- RPS24 (ribosomal protein S24)
- RPS8 (ribosomal protein S8)
- ZFP36L1 (ZFP36 like 1 zinc finger CCCH-type)
- LDHA (lactate dehydrogenase A)
- GOLGB1 (golgin B1)
- RPS6 (ribosomal protein S6)
- RPS19 (ribosomal protein S19)
- KDM5B (lysine demethylase 5B)
- RTN4 (reticulon 4)
- GFPT1 (glutamine--fructose-6-phosphate transaminase 1)
- CD99 (CD99 molecule (Xg blood group))
- CALM2 (calmodulin 2)
- ARF1 (ARF GTPase 1)
- KLF6 (KLF transcription factor 6)
- TAOK1 (TAO kinase 1)
- IFITM1 (interferon induced transmembrane protein 1)
